Intrinsic Plasma Defects Benta GSE101756 1
Homo sapiens, Enrichr library RNAseq Automatic GEO Signatures Human

Study: GSE101756
Set type: genes differentially expressed between conditions of a GEO RNA-seq study

Up-regulated or higher (250):
PLEKHA5, ENPP1, NOL8, FRMD5, FANCB, WDR41, MDM4, RBL1, SKA3, HELLS, METAP1, CYP2U1, LPCAT2, ZC3H12D, NEFH, SESN2, TRIM59, IL6, LRATD2, RMI1, MIER1, CIP2A, ZBED3, LDHAP4, DPY19L2,
TPM3P8, DDIAS, B4GALT6, STX3, WHAMMP3, WDR43, JAKMIP2, CCDC47, CDCA7, GEMIN5, TNFRSF21, XPO1, GRB10, RP11-632K20.7, NUP58, GUCY1B1, PARP14, TRBC1, HSPA14, DENND2B, METTL4, USP12, BAZ1A, POLA1, DKC1,
NOC3L, TRDMT1, RC3H1, SMC1A, RP11-1277A3.2, IGLC7, MBOAT2, SLC43A3, SLC16A9, TNIK, KIF20B, ESF1, FIGNL1, LRP12, IFT46, CHEK1, ROBO1, CNTLN, MCM10, CD69, FAM161A, SIPA1L2, MASTL, KNOP1, PKD2,
ZNF84, TSNAX-DISC1, GNAI1, TTC21B, AMOTL1, PAX5, MTHFD1L, XPOT, PVR, POLR1G, POP1, DPPA4, NBPF13P, SH2D4A, DEK, OTUD6B, IPO5, UNC13C, TP53BP2, MCMBP, OXSR1, FAM111A, RNF2, PLGLB2, RPGR,
ZNF788P, NIBAN3, MID1IP1, CDC42BPA, DNA2, PSAT1, CCDC191, CRYBG3, PLK4, ZNG1A, SMC3, WDFY2, GALNT7, GEN1, UBA2, FAM171B, SOX5, ACTL6A, MSH3, GRPEL2, SEC61A2, CPNE8, NAA35, MCM4, NBPF26,
CENPQ, ARL10, IFNGR1, ANAPC1, SCML2, ORC1, POLE2, CHRDL1, MAP4K5, NCAPG, C4orf46, IL1A, ATAD5, ENPP3, EMC3-AS1, TAF4B, CCDC6, ZNF850, USP13, DHFR, RIF1, PDE6A, RAD54B, CENPU, NHSL1,
B3GALNT1, ESCO2, CALCRL, NAT10, HMMR, GRAMD1B, AHR, WBP4, RBBP8, ATP11C, UHRF1, TEX10, TTF2, ID2, MAK16, OR2A7, TTN, GJC1, PPTC7, RFC3, JADE3, AKR1E2, DNASE1L3, XRCC2, EPB41L5,
CTAGE8, DGKG, TUBE1, ZNF460, CAMK4, CDC7, CEP135, DHX15, CEP290, PDE3B, GNG11, FBXO15, ULBP1, EPDR1, DCLRE1B, TNFAIP3, DOCK7, ALDH1L2, ETV5, MAP7D2, ADAT2, FCGBP, LAMA4, ARHGAP10, TAGAP,
GNAZ, BMI1, VLDLR, POLD3, BMAL2, SLC25A30, CCDC152, PLCH1, BCAT1, KLHL23, UTP25, SLC8A1, AMD1, DST, TFRC, TTC28, ANKRD26, BRCC3, MYLIP, IFRD1, KLHL33, CCDC141, CHML, RP11-382A20.3, RFC1,
CEP95, TAF1A, RAB39B, GNAQ, PAK1IP1, IRAK3, FRG1DP, SBDSP1, IARS1, ZNF969P, PER2, ZNF470, IVNS1ABP, CCT6A2P, MTND4P12, ZNF286A, PAXIP1, MTBP, ZDHHC23, PPM1L, HSPA4L, ADSS2, F8A3, ZNF93, RIOK1

Down-regulated or lower (250):
IGHV1-46, FCRL3, SPOCK2, RP11-423H2.1, IGHV3-49, IGHV1-18, P2RX1, TXNDC11, SAMSN1, DLGAP4, CNR1, IGKV1D-39, IGHV1-69-2, FUCA1, ULK1, IGKV1-12, IGLV1-51, FCRL2, FKBP11, CD81, IGHV6-1, CKAP4, SH3BP5L, IGKV1D-16, RAB11FIP4,
CTLA4, TMEM185A, IGLV3-19, ADA, JCHAIN, IGKV3-11, SEL1L3, CDK18, VSIG1, PBXIP1, NACAD, SPI1, IGLV1-40, CH17-212P11.4, IGHV5-51, CCR2, ARHGAP6, PDCD1, COCH, SNX18, IGLC2, IGKV2D-40, CRLF2, IGHV3-23, IGKC,
SACK1H, SALL2, IGHE, SELPLG, TNFRSF13C, ARHGAP20, NLRP4, TNFSF9, IGKV3-15, STAC3, REPIN1, IGKV1-39, HLA-C, ARHGAP44, IGKV3D-20, SMARCD3, IGKJ3, IGKJ4, TP73, RNF103, TMC6, IGLV3-25, PIGT, PTPRN2, IGLV1-44,
LRPAP1, MNDA, AC233755.1, DOK7, BMP6, NUCB1, IGKV1D-8, KDELR3, MZB1, INF2, IFI30, CH17-60O17.5, CEACAM21, IGHGP, CTSH, ACSS1, CALHM2, HID1, RP11-295K3.1, RP11-467L13.5, VWA5A, GPC4, CORO2A, IGHA1, IGKV3-20,
IER5L, PDGFRB, CASP9, NUGGC, MAGED1, ITM2C, DMTN, IGHG2, AC141272.1, MPZ, KCNK6, SMPDL3B, IGKV1-6, C1R, BHLHA15, IGLL5, AFAP1, CLMB, C16orf54, KIAA0513, CRTAP, DNAJC4, SSPN, SSR4, CCL5,
SV2A, DDOST, RUNX2, AC233755.2, ATP6AP1, TMEM184B, IGLV3-1, GUSB, SHISA8, ZC3H3, RABAC1, CNKSR1, IGHM, CD99L2, ENAM, DDAH2, IGKV6-21, IGHV4-61, IGHV3-43, CHST11, UBA7, CTSF, CARD11, IGLV1-36, IGHV1-2,
IGHV4-28, IGKJ2, IGLC1, LIME1, SYTL3, LARGE1, RAMP1, IGHV3-48, IGHJ4, WNT5B, CUTA, DNASE1L1, IGHJ3, SLC7A8, ZBED2, MYDGF, VASH1, CD7, IGLV1-47, IGKJ5, TUBB4A, ICAM3, HSD17B14, CLSTN3, ISY1-RAB43,
IGLV3-27, IGKV1-33, IGHV3-21, TMEM255B, DERL3, IGKV4-1, KCNA2, NAP1L2, SIL1, TSHZ2, HABP4, IGHV1-24, IGHG4, PLEKHB1, IGHJ2, HYI, GSN, IGHV4-39, CST7, GMIP, FXYD5, GAS6, IGKJ1, IGLV3-21, LMAN2,
CD38, HOMER3, WHRN, SCIN, KCNQ1, GDPD5, TECR, BHLHE41, KLK1, IL5RA, PDIA4, TYMP, IGHV2-70, CPNE5, APOL1, IGHV4-55, IGKV3D-15, SH2B2, ABLIM2, ITM2A, ARSA, CADM1, HLA-DOB, IGHG3, PARM1,
SDF4, PNPLA2, QPCTL, IGHG1, VSIR, IGKV1-16, IGKV1-8, MYO1D, IGHA2, IGKV1-5, LAG3, VWA1, CCND1, IGHV2-5, BEX5, ACOXL, ST6GALNAC4, CARNS1, UBE2QL1, VPREB3, FBP1, TXNDC5, IGHJ5, CD27, POU2AF3
